# Tacrolimus-134 mg/kg in CMC-Rat-Kidney-5d

Organism: Rattus norvegicus
Source: Enrichr library DrugMatrix
Set type: genes differentially expressed in rat or human cells and tissues after a compound
Resource: https://ntp.niehs.nih.gov/drugmatrix/

Up-regulated or higher (308):
Acaa2 Acly Acsl1 Acsl3 Acta2 Adora3 Akr1a1 Akr7a3 Akt2 Alad Aldh3a2 Aldh6a1 Amfr Ankrd13c Anpep Ap2m1 Arl2bp Arl8b As3mt Atg12 Atp1b1 Atp5f1a Atp5f1c Atp5mc1 Atp5mf
Atp6v0e2 Bdh2 Bex3 Bles03 Btf3 C10h5orf15 C1qb C7h8orf82 Ca3 Calm3 Ccn2 Cct2 Cd36 Cd74 Cdh1 Cela1 Cert1 Chd1l Churc1 Cib1 Cldn3 Clta Cmbl Col4a5 Col6a3
Copb2 Cope Coprs Cops4 Cops6 Cpa3 Cpeb4 Cryz Csrp1 Cstb Ctsl Cubn Cxcl12 Cyp51 Dab2ip Ddc Decr1 Dennd6a Depp1 Diaph1 Dnaja2 Dpp4 Dus1l Dync1i2 Dync1li2
Eci3 Ehd1 Ehhadh Eif2s1 Eif3h Eif4a1 Eif5 Emc3 Ephx1 Ephx2 Etf1 Etfb Ethe1 Etnk1 Ewsr1 Ezr Fahd2a Fam20c Fbxw5 Fgf9 Fibp Fkbp5 Folr1 Fuca1 Fxyd2
G6pc1 Gchfr Gclc Gda Gdi2 Ggh Glb1 Glrx3 Glyatl2 Gnmt Gpc4 Gphn Gpx3 Gss Gsta3 Gstp1 Haao Hadh Herpud1 Hmga2 Hmgb1 Hmgn1 Hnrnpk Hnrnpm Hsd17b10
Hypk Ifngr1 Irak1 Ivd Jmjd1c Khk Klk1b3 Krt7 Lamp1 Lamtor2 Ldhal1 Lhpp LOC120101643 LOC690109 Lrp2 Lrpap1 Lypla1 Lyz2 Man2c1 Marchf6 Memo1 Mfn2 Mgat4b Mgp Mgst1
Mif Mmp11 Mmp9 Mrps35 Mtss1 Mxd4 Myh9 Nap1l1 Nat8f3 Ncbp1 Ndel1 Ndfip1 Ndufa10l1 Ndufa5 Ndufb8 Ndufs2 Ndufs6 Nedd4l Nek9 Nfib Nherf1 Nlgn2 Nme1 Nnt Nop53
Nr1h3 Nrep Odc1 Os9 Park7 Pdcd2 Pecr Per1 Pgcka1 Pggt1b Pmpca Pnpla2 Pc Podxl Ppcs Ppp1r1b Ppp2ca Ppp2cb Ppp3r1 Prdx1 Prelid1 Prodh1 Prodh2 Psat1 Psma4 Psma6
Psmb4 Psmb7 Psmc2 Psme2 Psme4 Psph Ptcd3 Pts Pxmp2 Rab11fip3 Rab29 Rapgef5 Rbbp7 Rbis Rbm3 Rbm39 Rbpms Rela Ren RGD1561181 Rho Rin2 Rnaset2 Rnf128 Rnf19a
Rpl29 Rpl32 Rpl35a Rpl6 Rps11 Rps15 Rps19 Rps20 Rps5 Rps7-ps20 Rps8 Rpsa RT1-DMb Sctr Sdf4 Sec11a Selenoh Sertad1 Shmt2 Skic8 Slc15a1 Slc22a1 Slc25a4 Slc37a4 Slc6a18
Smad4 Snrpb Snw1 Snx5 Sod1 Sod2 Son Sorbs1 Spp1 Sptbn1 Srsf5 Ssr2 Tagln Tagln2 Tbce Tceal9 Tcp1 Tgm2 Tgoln2 Tmed10 Tmed9 Tmem150a Tmem252 Tnfsf12 Tns1
Tob2 Tomm20 Tpcn1 Tpt1 Trak1 Trappc5 Trappc6a Trpm7 Tsc22d3 Tsku Txn1 Ubl3 UGT1A6 Umod Uqcc2 Uqcrc2 Uqcrh Urod Use1 Usp2 Usp40 Vdac3 Vegfa Vps4a Vps51
Vwf Washc3 Wbp1l Wdr1 Ybx3 Ywhae Ywhah

Down-regulated or lower (292):
Snx3, Rtl8a, Hcfc1r1, Rnpep, Agxt2, Alkbh3, Cltc, Sdhd, Mgat3, Msrb1, Ddx6, Rab5if, Galnt11, Mcee, Cdo1, Hspe1, Nr2f2, Ube2z, Glyr1, Armc10, Rab11a, Bend5, Thap3, Mdh1, Grn,
Ciapin1, Cth, Cdc50a, Amacr, Fos, Rnasek, Aadat, Rpl12, Slc22a5, Nit1, Dmac1, Chmp5, Slc4a4, Timm21, Tmem256, Hao2, Ccng1, Pole4, Hacl1, Apoe, Csde1, Fuom, H1f0, RGD1564906, Ints14,
Atp5pb, Pcca, Pmvk, Cox14, Tmem176a, Map2k5, Gal, Banf1, Dstn, Iah1, Cycs, Dio1, Ctsh, Ndrg1, Crtap, Cltrn, Popdc2, Wdfy1, Sdhb, G0s2, LOC682217, Ptgds, Isg20l1, Exosc7, C18h18orf32,
Gyg1, Tmem50b, Pyroxd2, Mpc1, Pabir1, Acadm, Cryab, Tmem14c, Marcks, Tmem204, Manba, Tmed7, Slc22a12, Cops9, Gstt3, Sf3b2, Prph, Cox5a, Sostdc1, Cyb5b, Sgta, Slc7a12, Ahcy, Ankib1, Gars1,
Ppfia4, Fahd1, Selenop, Dynll1, Slc17a5, Atp6ap2, Inmt, Sumo3, Cisd3, Rpl39, Tmt1a, Tff3, Shprh, Prlr, Plpp3, Cnpy3, S100a4, Mtarc2, Cyp2e1, Apcs, Plpp2, Pgk1, Tmlhe, Rps17, Tubb4b,
Tspan3, Calml4, Tacr1, Smad5, Spp2, Atp5f1d, Gc, Rps3a, Rnps1, Hspa8, Chd8, Vps29, Cavin3, Ptger3, Degs1, Snx6, Slc34a2, Wfdc2, S100a13, S100a1, Smagp, Guk1, Erp29, Uso1, Ptpro, Dhrs11,
Slc6a8, Hsbp1, Pck1, Akr1b1, LOC364802, Slc25a10, Kcna5, Pttg1ip, Ndufb5, Tmpo, Grhpr, Smpd1, Mbd3, Msmo1, Kiaa1191, Btg2, Gk, Rpl23, Defb1, Slc3a1, Gpha2, Calb1, Immt, Maf1, Nsa2,
Cdkn2c, Ankmy2, Ctdsp1, Mrpl28, Lactb2, Xylt1, Prp2, Alas2, S100a16, Hebp1, Pgap6, Dst, LOC103690178, Fmc1, Rhot1, Clpx, Echs1, Nudt4, Kmt2c, Pklr, Dhtkd1, Ndufa3, Ndufb11, Thnsl2, Retsat,
Pgm2, RT1-Da, Dnpep, Slc25a30, HIST1H4B, Slc29a3, Chchd4, Wdr83os, Comt, Dpys, Vamp5, Selenof, Gatm, Fbln5, Cxxc5, Abhd17c, Slc31a2, Msl2, Mrpl41, Scoc, Sptlc1, Sert1, Prps1, Glul, Polr2f,
Napa, Pnrc1, Kgd4, Gsta2, Clic2, Tbca, Unc5a, Anxa1, Nap1l4, Epcam, Emc10, Mrpl53, Arap1, Mal2, Sars1, LOC302085, Hspa5, Abcc1, Sparc, Me1, Bckdk, Ppa1, Vdac2, Cd63, Phb2,
Palm2akap2, Cisd1, Sypl1, Slc22a2, LOC685548, Tprg1l, Ccl2, Ibsp, Maf, Uap1l1, Araf, Adamts1, Osgin1, Lamtor1, Prkg2, Atp6v1c1, Copz1, Sult1c2a, Mrpl17, Sdf2l1, Samm50, Rps10, Ldha, Timm8a1, Bri3,
Capn6, Bag1, Isyna1, Ndufb10, Cdc42, Plau, Hbs1l, Src, Egf, Micos10, Trim41, Espn, Sfrp2, Atp5mc3, Pkig, Slc27a2
